Set: PAK3 knockdown 96h A375
Species: Homo sapiens
Database: Enrichr library L1000 Kinase and GPCR Perturbations
Set type: genes differentially expressed after knockdown, knockout, mutation or overexpression of the named gene
Resource: https://clue.io/

Up-regulated or higher (300):
ABI1, ABL1, ABRAXAS2, ACTG1, ADAM5, ADAMTS6, ADGRE2, ADK, AFDN, AFF2, AGTR2, AHSA1, AIRE, AMPD2, ANKRD1, APAF1, APC2, APEX1, APIP, ARFRP1, ARL4D, ARMC1, ASIC2, ATXN2L, ATXN3,
BACH2, BAIAP3, BBX, BCAS2, BRCA2, BRSK2, BTG4, BTN2A2, C11orf68, C1QL1, CACNA2D1, CACNB1, CBX8, CCDC90B, CCNT2, CD1C, CD22, CD80, CDK13, CDKL5, CEACAM21, CEP131, CEP135, CEP164, CEP41,
CEP83, CFAP44, CGRRF1, CHAT, CHRM2, CHRM4, CLBA1, CLCN4, CLXN, CMA1, CNGB3, CNTRL, COL1A1, COPS5, COQ4, CRIP2, CRX, CRYGA, CXXC4, CYB5R1, CYTIP, DCSTAMP, DCX, DDR1, DDX23,
DENND6B, DGCR5, DLEC1, DLX5, DMTF1, DNAI1, DNAJC11, DOT1L, DRD4, DTNB, DTWD1, DUS2, EDN3, EDRF1, EEF1A1, EEF1AKMT2, EEF1G, EFNA2, EHMT1, EIF4A3, EMSY, ERC2, FAIM, FAM204A, FBXW4P1,
FCF1, FN3KRP, FOXE3, GALK1, GLE1, GOLGA6A, GON4L, GPR68, GPR75, GPR88, GPRC5D, GRIK3, H4C7, H6PD, HCFC1, HESX1, HEXB, HGH1, HNF4A, HOXB8, HR, HRC, HRH4, HSP90AA1, HTN1,
HTT, HUWE1, IDH3G, IFIT2, IGF1R, IGHV5-78, IL36R, ILRUN, INO80B, INPP4A, INTS1, ITGA2, JADE2, JAK3, KCNH1, KCNK13, KCNMB2, KCNQ2, KIR3DS1, KIR3DX1, KLF2, KMT2A, KRT12, KRT33B, KRT36,
KRTAP5-9, KXD1, LCOR, LMF1, LMTK2, LOC100130354, LOC100134713, LOC100170939, LOC729799, LPAR3, LSM7, MAGIX, MAML3, MAPK4, MAPK8IP1, MBL1P, MCHR1, MEAK7, MED13L, MED9, MGC12488, MLLT1, MMADHC, MRPL41, MRTFA,
MTA1, MTUS2, MYCNOS, MYRF, MYT1L, NDUFA8, NEU2, NEU3, NME8, NOP14-AS1, NPAP1, NPFF, NRDE2, NRG2, OBSCN, OPN1SW, OR7E24, ORC3, OTOR, P4HTM, PAPPA2, PDAP1, PHLPP1, PIGQ, PIH1D1,
PIK3R2, PIP4K2C, PLEKHB2, PLEKHH3, POMT1, PPP1R17, PRB1, PRB3, PRMT2IP, PRND, PSAT1, PSEN1, PTER, PTGER1, RAB6A, RAD9A, RALGPS1, RAP1GAP, RAPGEF3, RBPJL, REX1BD, RGS14, RGS3, RIBC2, RIOX2,
RNF31, RPL13, RPL32, RPL34, RPL9, RPS14, RPS4X, RPSA, RSAD2, S1PR5, SARDH, SCARF1, SDAD1, SEC14L4, SETD5, SGMS1, SHOX2, SHROOM2, SIGLEC6, SIKE1, SLC14A2, SLC16A10, SLC1A4, SLC38A7, SLC68A1,
SMAP1, SOS2, SOX1, SOX14, SPART, SPATA6L, SPC25, SSTR3, STOML1, SUPT7L, TAF6L, TANC2, TAS2R14, TAS2R7, TASL, TBC1D30, TCF12, TCL6, TDRD12, TEX28, THPO, TKFC, TP53I11, TRAF3IP2, TRPA1,
TRPC2, TTLL5, TUBGCP4, TYW2, USP13, USP34, VAC14, VPREB3, XIAP, XYLB, YJU2, ZBTB7C, ZFPL1, ZMIZ2, ZNF174, ZNF189, ZNF197, ZNF202, ZNF282, ZNF510, ZNF556, ZNF587, ZNF79, ZNF814, ZNF839

Down-regulated or lower (300):
TPMT, VILL, PRKACG, RANBP10, CLPP, TUBA4A, ARB2A, BFAR, KLHL24, ENPP4, SLC38A1, FUT5, ADAM10, TMEM97, RPS28, FABP2, PROZ, CRYGC, DHRS12, SCP2, HTR6, CCDC28B, ADSL, TM2D1, NDUFB3,
MLYCD, TLE1, EPCIP, ZBTB32, PHF10, LYRM9, P2RX7, CD79A, WDR12, GNPAT, CSPP1, KRT37, PRSS2, PPIEL, SLC39A8, MTIF2, EXOC6B, GOT1, HIF1A, MKS1, CHRNA5, LOC254896, ZNF428, OPCML, PLEC,
PAFAH1B2, MYH15, TM9SF3, POU6F1, KPNA6, PCDHA5, HNF1B, SYNJ1, HDAC3, HTR7, BRCC3, ADM, PKM, DVL1, ADRA2C, CROT, R3HCC1L, PPP4R2, ASIP, MTHFR, HECA, LOC399904, LLPH, AKAP8L, SNX7,
ADCY10, DPH2, CREBZF, CAMK2G, HMGCS1, C1orf174, LOC282997, DUX1, CACNA1I, PPP2R5A, CORO7, RCC1L, POLR2C, MNMIP1, BTG1, HUNK, GAS2L1, SNX4, SEMA6C, ABCC9, H4C5, ASAP3, TTLL3, MAP2K4, SMAGP,
PTPRG, ADGRF1, ING2, FKBP1B, SCG3, IL11RA, DSC3, TNXB, TMPRSS5, NDUFA9, ADD1, FAM66D, SLC36A1, GPR45, PUM3, ALG12, F10, SREBF2, ICAM1, FEV, APOL6, LARP6, TTF1, CCDC57, ALS2CL,
PPP3CB, SCT, LOC100294145, SNRPC, C3, ENTPD7, CCT8L2, MSL2, ATOSB, PANX1, DOCK6, CCN3, IKZF4, NELFE, SLC4A5, NENF, SEC23A, GOLGA8G, GPR37L1, ATF7, RFK, LGI1, UBA3, KLF4, NSL1,
RAB26, BORCS8, SPAG9, MTNAP1, PROS1, RABGAP1L, SKAP2, CHD8, LRRC20, ODR4, FBXO9, CPLX2, ZFR2, TMEM168, CR1, ANKZF1, TSPYL2, DDOST, PGAP6, TTC1, MAP7D3, CNPY4, FKBP6, PRORP, PASK,
VPS28, PSPN, RORB, EMP2, MEGF8, DALRD3, NPPB, MMACHC, INHBA, FGF14, ZHX3, RNFT2, SERINC1, SQOR, PHF1, HOXB9, ADAM8, EML2, C1QTNF1, POMC, OR3A2, PTPRS, CFAP70, STK11, CAPZB,
LOC80054, INPP5D, NPHP4, KCNC2, SLC12A3, CES1P1, APOE, RFTN1, PAX9, STX2, EBLN2, CENPS, CDH18, SLC22A14, PLXNA3, GPR25, PIGC, LOC100128640, ADAM17, FUT3, CHRD, PROC, TBCB, EPB41L1, KCNG2,
LEPR, DENND1A, FAM174C, CPA2, WRNIP1, RUSF1, ICMT, GGA2, SLC15A1, IZUMO4, PCDH1, SEMA4A, LINC02249, MMP17, GNAS, SCLY, CCL22, OCRL, NIPSNAP1, RAB9A, ATP10B, STAT4, SEM1, HHLA2, NUP205,
TBC1D8, C13ORF41, CPNE6, SDCBP, PHTF1, RHBG, APBA1, DOLPP1, NDUFAF5, CDK10, ITGA7, COX10, HIVEP1, ATF2, ERP44, RHOT2, PAK2, KANK3, HMHB1, PHF8, BEST1, PGK2, IFT74, L1CAM, SMPD1,
TYR, EXD2, PNLIPRP2, KIF1A, FOXRED2, SPATS2L, USF2, ZBP1, NOCT, ZC3H12A, MAX, NAGLU, UBXN6, H1-6, GTPBP4, MAP1LC3B, NUFIP1, VPS35L, FAM153A, TNFRSF1A, PRIM1, ADAR, EMID1, LOC440792, CDX2
